Gene set: monorden-6938
Species: Homo sapiens
Database: Enrichr library Old CMAP
Set type: genes differentially expressed after treatment with a drug or compound
Resource: http://www.broadinstitute.org/cmap/

Up-regulated or higher (100):
HOXC8, APBA3, CCNG2, HSPA4L, GSTA1, CACYBP, PHLDA1, CSRP2, TUBA3C, IFT25, SLC7A11, RPL23AP32, HSPH1, KIF1A, C8A, LRCH4, CHORDC1, N4BP2L2, TASL, CWC25, ELOVL5, FAS, PTPRA, ADCY7, DNAJA1,
MCF2L, SLCO2A1, CLDN1, AKAP8L, MAPRE2, FGD1, EXO5, DNAJB1, GPER1, RFPL3, ETS2, DOP1A, HMOX1, SEPTIN11, TRIO, SMARCA2, KCNJ1, ZNF442, SERPINH1, NR3C1, N4BP1, ZNF10, ALOX12P2, UBR2, CYP3A4,
NBEAL2, ROM1, ZNF35, ULBP2, P4HA2, KIDINS220, OSGIN1, CORO7, HSPA1A, COQ7, PDLIM5, NAP1L2, CTIF, CHKB, HNF1A, STIP1, AP4E1, TRAPPC14, IGFBP3, ABL2, PCDHGA10, PTP4A3, SOX2, AKR1C2, RFPL2,
SH3BGR, TRIM16, LPAR4, DNAJB4, RGS2, EFEMP1, PMAIP1, RGS12, HSPA6, BAG2, ZNF516, CHGB, MLLT11, BMP4, GPR137, KIAA0930, SLC44A1, CACNA1H, NALF1, DHRS2, PSEN2, RAB3B, GPC3, BIN1, EDRF1

Down-regulated or lower (100):
- PAN2 (poly(A) specific ribonuclease subunit PAN2)
- EOGT (EGF domain specific O-linked N-acetylglucosamine transferase)
- ANKRD27 (ankyrin repeat domain 27)
- PUS1 (pseudouridine synthase 1)
- MNS1 (meiosis specific nuclear structural 1)
- CEP192 (centrosomal protein 192)
- PRKAR2B (protein kinase cAMP-dependent type II regulatory subunit beta)
- HIRA (histone cell cycle regulator)
- URB2 (URB2 ribosome biogenesis homolog)
- SLC38A12 (solute carrier family 38 member 12)
- PALS2 (protein associated with LIN7 2, MAGUK p55 family member)
- ERF (ETS2 repressor factor)
- ATP13A2 (ATPase cation transporting 13A2)
- SYTL2 (synaptotagmin like 2)
- NT5C (5', 3'-nucleotidase, cytosolic)
- CHEK2 (checkpoint kinase 2)
- SGTA (small glutamine rich tetratricopeptide repeat co-chaperone alpha)
- ANKZF1 (ankyrin repeat and zinc finger peptidyl tRNA hydrolase 1)
- MAFB (MAF bZIP transcription factor B)
- TEDC2 (tubulin epsilon and delta complex 2)
- ANKRD36B (ankyrin repeat domain 36B)
- RLN2 (relaxin 2)
- SPATA2L (spermatogenesis associated 2 like)
- PPIP5K2 (diphosphoinositol pentakisphosphate kinase 2)
- EDC4 (enhancer of mRNA decapping 4)
- H2AC14 (H2A clustered histone 14)
- C1orf56 (chromosome 1 open reading frame 56)
- NECAB3 (N-terminal EF-hand calcium binding protein 3)
- ARHGAP10 (Rho GTPase activating protein 10)
- SLC29A2 (solute carrier family 29 member 2)
- ARID4A (AT-rich interaction domain 4A)
- MNX1 (motor neuron and pancreas homeobox 1)
- EGR3 (early growth response 3)
- GCHFR (GTP cyclohydrolase I feedback regulator)
- RPL23AP7 (ribosomal protein L23a pseudogene 7)
- CISH (cytokine inducible SH2 containing protein)
- MYC (MYC proto-oncogene, bHLH transcription factor)
- FNBP1L (formin binding protein 1 like)
- GDPD3 (glycerophosphodiester phosphodiesterase domain containing 3)
- MNT (MAX network transcriptional repressor)
- KATNBL1 (katanin regulatory subunit B1 like 1)
- TGFBRAP1 (transforming growth factor beta receptor associated protein 1)
- INF2 (inverted formin 2)
- RGL2 (ral guanine nucleotide dissociation stimulator like 2)
- SOWAHC (sosondowah ankyrin repeat domain family member C)
- SLC35H1 (solute carrier family 35 member H1)
- TSEN2 (tRNA splicing endonuclease subunit 2)
- NINL (ninein like)
- C5 (complement C5)
- MINDY3 (MINDY lysine 48 deubiquitinase 3)
- DNAJC3 (DnaJ heat shock protein family (Hsp40) member C3)
- FZD4 (frizzled class receptor 4)
- CDT1 (chromatin licensing and DNA replication factor 1)
- UQCC1 (ubiquinol-cytochrome c reductase complex assembly factor 1)
- TTC17 (tetratricopeptide repeat domain 17)
- FRAT2 (FRAT regulator of Wnt signaling pathway 2)
- PIAS3 (protein inhibitor of activated STAT 3)
- TFRC (transferrin receptor)
- HSD17B8 (hydroxysteroid 17-beta dehydrogenase 8)
- SMARCAL1 (SNF2 related chromatin remodeling annealing helicase 1)
- PMEPA1 (prostate transmembrane protein, androgen induced 1)
- LOC642236
- MARCHF2
- FJX1 (four-jointed box kinase 1)
- ZNF239 (zinc finger protein 239)
- GLCE (glucuronic acid epimerase)
- RAPGEFL1 (Rap guanine nucleotide exchange factor like 1)
- ID2 (inhibitor of DNA binding 2)
- PIN1 (peptidylprolyl cis/trans isomerase, NIMA-interacting 1)
- NRIP1 (nuclear receptor interacting protein 1)
- SLC17A5 (solute carrier family 17 member 5)
- SAV1 (salvador family WW domain containing protein 1)
- NR2C2 (nuclear receptor subfamily 2 group C member 2)
- SCO2 (synthesis of cytochrome C oxidase 2)
- GPR19 (G protein-coupled receptor 19)
- PLD3 (phospholipase D family member 3)
- H2AJ (H2A.J histone)
- AMPD2 (adenosine monophosphate deaminase 2)
- SPINK4 (serine peptidase inhibitor Kazal type 4)
- ATP8B1 (ATPase phospholipid transporting 8B1)
- POLH (DNA polymerase eta)
- ID1 (inhibitor of DNA binding 1)
- SMAD7 (SMAD family member 7)
- LOC100287590
- ITPRID2 (ITPR interacting domain containing 2)
- CLDN9 (claudin 9)
- GNL2 (G protein nucleolar 2)
- ZXDC (ZXD family zinc finger C)
- SARS2 (seryl-tRNA synthetase 2, mitochondrial)
- IFT88 (intraflagellar transport 88)
- XRCC3 (X-ray repair cross complementing 3)
- CDR2L (cerebellar degeneration related protein 2 like)
- TGIF1 (TGFB induced factor homeobox 1)
- HMG20A (high mobility group 20A)
- ST3GAL1 (ST3 beta-galactoside alpha-2,3-sialyltransferase 1)
- POLR1G (RNA polymerase I subunit G)
- AP3M2 (adaptor related protein complex 3 subunit mu 2)
- PRKCD (protein kinase C delta)
- HOXC11 (homeobox C11)
- TBCCD1 (TBCC domain containing 1)
